CPC011 A549 6H-disulfiram-10.0
Homo sapiens, Enrichr library LINCS L1000 Chem Pert

Set type: genes differentially expressed after treatment with a drug or compound
Resource: https://clue.io/

Up-regulated or higher (112):
NPR2, GJB3, ITGB3, IL17RC, CCDC59, ADAM22, BMP10, AP1M2, DMP1, NPC1, PRCP, ARHGAP28, IFNGR1, CYP51A1, CDADC1, BCR, MAP3K4, CMAS, FOXRED2, LOXL2, DMWD, ARL2BP, CCKAR, DLEC1, ADH5,
DCAF10, TCP10L3, NR4A3, BCL2, AAGAB, DMAC2, PAX8, CLDN7, ASAP3, ADCY2, NPY, OR2B2, EPOR, PTK2B, CCNE2, ASIC2, TAF4, C11orf71, AFF1, CXCL9, ABCA4, GJB5, MELK, SLC14A2, PHKB,
CFLAR, S100A13, LFNG, STIMATE, CAP2, CBLL1, BIRC2, INPP5D, KCTD5, REX1BD, CACNA1G, TRIM13, UBE2C, BCKDK, CDH3, SLC27A3, CERS4, NPM1, RAP1GAP, AP2S1, CLN8, POLR1C, L1CAM, LPCAT4, CEP72,
ASAP2, EMC7, DDX28, CDC14A, ERG, KPLCE, FBXL6, ACTG1, ENDOU, BOP1, SYK, CLDN15, SH3BP5, C1orf35, GFI1, MVB12B, EPB41L1, G3BP1, NR2F6, ANP32A, NPBWR2, ASMTL, COPZ1, ATXN2L, ATP1A1,
FAM149B1, CPED1, ESR1, ARID5B, ARIH1, BCL10, AQP1, GTF2H3, GATA3, SMARCD2, ASRGL1, CCR9

Down-regulated or lower (49):
RABEPK, AKAP13, CFAP410, KDSR, CSGALNACT2, CAPN1, ZNF813, APOE, ARL6IP1, MEST, CHD3, CD58, ASMT, EGOT, BAZ2A, FEV, P4HTM, CEND1, CDC42BPA, HLA-DRA, ATP8B2, APPBP2, ARL4C, FOXM1, CASP8,
BHMT2, CDK10, DTNA, CCL17, UBR7, LILRB3, GYG2, CPNE3, ECEL1, CHL1, HSPA1A, APLNR, CD320, ABLIM1, EGFR, COPB2, ETAA1, ARTN, EIF3G, CTRL, BABAM2, ST6GALNAC2, USP14, DUSP4
